Organism: Homo sapiens
Source: Harmonizome dataset LINCS L1000 CMAP Signatures of Differentially Expressed Genes for Small Molecules
Set type: small molecule perturbation
Association: gene-small molecule associations by differential expression of gene following small molecule perturbation
Measurement: gene expression by L1000 assay

Increased expression (66):
1060P11.3 ABHD4 ADGRG6 AMOTL2 ASNS ASS1 ATF4 BHLHE41 CALML5 CBS CCNG2 CEBPG CHAC1 CLDN3 CRABP2 CTH DDIT3 DDIT4 DDX3Y DUSP1 DUSP6 EIF1AY FCER1A GARS1 GDF15
GREB1 HERPUD1 HES1 HMGB2 IL1R2 INPP4B JUN KDM3A KLK5 KYNU LCN2 MTDH MYC MYRF NFIL3 PBX1 PCK2 PDZK1IP1 PHGDH PKP4 PSAT1 QPCT S100P SERPINB5 SHMT2
SLC1A4 SLC24A3 SLC38A2 SLC3A2 SLC7A1 SLC7A11 SOX9 SPTBN1 SRC STC2 TRIB3 TSC22D3 TXNIP VEGFA YARS1 ZHX2

Decreased expression (43):
- ADA (adenosine deaminase)
- ADIRF (adipogenesis regulatory factor)
- ALDH1A3 (aldehyde dehydrogenase 1 family member A3)
- B3GNT1
- CCT2 (chaperonin containing TCP1 subunit 2)
- CDC25A (cell division cycle 25A)
- CP (ceruloplasmin)
- DKK3 (dickkopf Wnt signaling pathway inhibitor 3)
- EFEMP1 (EGF-like fibulin extracellular matrix protein 1)
- EFNB2 (ephrin B2)
- EGR2 (early growth response 2)
- EIF1AX (eukaryotic translation initiation factor 1A X-linked)
- ENO1 (enolase 1)
- FABP5 (fatty acid binding protein 5)
- GPNMB (glycoprotein nmb)
- GRWD1 (glutamate rich WD repeat containing 1)
- HEY1 (hes related family bHLH transcription factor with YRPW motif 1)
- HNRNPA0 (heterogeneous nuclear ribonucleoprotein A0)
- HSPA1A (heat shock protein family A (Hsp70) member 1A)
- HSPD1 (heat shock protein family D (Hsp60) member 1)
- ID3 (inhibitor of DNA binding 3)
- MAFB (MAF bZIP transcription factor B)
- MAN1C1 (mannosidase alpha class 1C member 1)
- MAT2A (methionine adenosyltransferase 2A)
- MFAP5 (microfibril associated protein 5)
- MIR22HG (MIR22 host gene)
- NRN1 (neuritin 1)
- PLS3 (plastin 3)
- PLTP (phospholipid transfer protein)
- POSTN (periostin)
- PRKCD (protein kinase C delta)
- PUDP (pseudouridine 5'-phosphatase)
- RGS4 (regulator of G protein signaling 4)
- RRS1 (regulator of ribosome synthesis 1)
- SATB1 (SATB homeobox 1)
- SELENOW (selenoprotein W)
- SFRP4 (secreted frizzled related protein 4)
- SYBU (syntabulin)
- TARDBP (TAR DNA binding protein)
- TCIM (transcriptional and immune response regulator)
- TLCD3A (TLC domain containing 3A)
- TSPAN7 (tetraspanin 7)
- WFS1 (wolframin ER transmembrane glycoprotein)

Gene list: BRD-K34363599_-666_MCF7_6.0_h_10.0_um
